Organism: Homo sapiens
Source: Enrichr library Microbe Perturbations from GEO
Set type: genes differentially expressed after infection
Resource: http://www.ncbi.nlm.nih.gov/geo/

Up-regulated or higher (340):
DNTTIP1, SNRPA1, NGDN, NRIP3, APLF, ARGLU1, AHNAK, HSPA6, WNT10A, SRPX, OSER1, SNORA50A, EPB41L4A-AS1, RAB42, PDP1, SNORD116-4, NOTCH2NLA, MSANTD3, SBDS, KIR2DS5, KLRC3, ZNF622, SNORA28, ACOT9, CDO1,
AGTPBP1, TBC1D15, ERBB2, ST13P5, ITGB5, DNAJB9, APOBEC3B, MIR145, SLC38A2, ZFAND1, CD9, RRAS, FABP2, ZFAND2A, KLHDC2, RNU4-1, STX11, CCNG1, CXCL1, TIMM8A, PDIA6, UQCRHL, TIFA, KIR2DL4, CFAP69,
SLC20A1, RMRP, NINJ1, VIM, THG1L, DHX40, PSMA6, HIBADH, C15orf62, COX7B, ASB9, LCE2D, NANOGP1, LAMB3, MIR100, STEAP1, ADAM20P1, COX17, TNFRSF12A, CCL20, SNORA22, STRA8, NFKBIA, LGALS9, SDC4,
CXCL2, SNORA59A, CYLD, CSF2, MAP2K1, IL23A, SCHIP1, KRT80, SV2C, SNORA52, OR2L2, RAB33B, SCARNA22, RHOU, TCP11L2, HNRNPCL2, HERPUD1, GPX8, MPP1, TMEM229B, SNORD116-18, LIPN, SNORD116-23, CXCL8, HBP1,
RPL7, SMAD3, NRN1, CCL2, ZBTB26, SNORD116-1, SLC16A6, KCNS3, FAM219B, RPEL1, SCARNA6, ANXA2, KDSR, DKK1, SLC2A14, KLHL5, APOBEC3G, PLAU, STK17A, CXCL6, TFRC, QPCT, HECA, AMOTL2, CLK1,
PAIP2, KDM3A, SNORA24, PCOTH, GALNT6, RNU2-1, FUT8, SNORD116-6, RNU4ATAC, FBXO32, RELB, CERS5, NFKB1, YAP1, SELENOK, CCDC28A, SLFN5, MOSPD1, BCL3, BNIP3L, AIG1, IL6ST, ZUP1, SNORA9, FBXO8,
SNORA73A, SNHG12, SNORA56, GUCD1, TYMS, SNORA23, ITGB8, RNU5D-1, GPR75-ASB3, GINM1, IL19, VEGFD, ATP5F1EP2, CAV2, SNORD116-2, CHRNB1, PAX6, ATP5MK, SCARNA13, OR52K3P, UBD, GRB7, KLHL24, RPL17, C11orf68,
PTTG1IP, SNORD59B, DUSP10, LAMTOR5, EFL1P1, TMEM139, CMKLR2, NTAN1, ERAP2, SNORD116-9, LOC51145, JMY, RNU5E-1, NFKB2, NEMP2, YPEL5, ING4, CLIC4, RHEBL1, ANKRD22, AREG, NACA2, TAS2R9, LOC100507388, CST7,
OXR1, DRAM1, CYP3A7, STAP2, COX6C, CCNG2, PPP1R15A, ADPRM, LAMC2, CAMLG, LOC400661, ETFA, RNU5B-1, BMP5, CLK4, SEMA3B, KIZ, ABCB7, OR5L2, MRPL47, RNU4-2, RNU6ATAC, TNFSF10, COMMD3, CD55,
EREG, RHOF, PRSS40A, MIR1247, TRNAU1AP, MIR99A, NCF2, MIR29A, KLF6, RPL22L1, PART1, SPAG1, SLC2A3, EGR1, HLA-DRA, ITGB6, FLJ38379, MIR206, RAB32, ADAM8, CREBRF, AJUBA, DUSP5, SQSTM1, UQCRH,
TPT1, SLCO1B7, RNU5A-1, EIF4A2, KLK10, STEAP2, TNFAIP3, SGK1, ETS1, CD83, TRAF3, IL2RG, SNORD116-24, CYP51A1, MIRLET7F2, PLK2, KLF11, DKK4, STEAP1B, TARS1, COL6A5, BIRC3, LOC100131792, RARB, SLCO1B3,
PARVA, LDHB, SNORD59A, SGMS2, WDR48, KLF10, DDIT3, SNORA7B, IL32, TNIP1, BIRC2, SNORD51, SERINC1, PLA2G4C, IRF1, KRTAP21-2, MIR21, EMC3, OR10G2, RPL34-DT, IFIH1, CIAO2A, ABAT, ARPC3, TMEM229A,
JUNB, MPZL2, PSME2, CFHR4, LINC00326, CARS1, RPS6KA5, MAFF, LAMC1, SNORD117, PIM1, RIGI, RNF19A, RPS3A, DBI, ABTB3, SNORD25, UHRF2, OPTN, TMEFF1, IGBP1, IKBKE, HEBP1, SNORA10, LINC00528,
PPIL2, AKAP12, CXCL10, PMAIP1, EMP1, IL21, STAT5A, MTHFD2, RPL21P28, B2M, DCAF4L1, AMIGO2, CD82, OR10A5, CPNE9

Down-regulated or lower (260):
GPER1, HR, IPO13, RAB30, VIL1, IFIT1B, OXGR1, LOC100508226, H2BC10, MYCN, NPL, FLJ44896, LINC01128, HS3ST3B1, SMIM8, MIR3074, OAZ3, TTC38, SARM1, SLC35C1, ZNF319, LYZL2, POLR3G, RAB3A, RNFT2,
GRAP2, C3orf49, LRFN4, ST18, MAF, FZD10, TDO2, LMO3, CCL4, NOTCH1, SLC30A4, ZNF468, USP18, HLF, TET1, FLJ45950, LOC100127951, TMOD4, SNAI1, LINC00268, TMEM168, SLC18B1, LOC157740, TMEM63C, ZMAT1,
ZNF480, LOC100288884, SCARNA7, CREB3L2, KRT10-AS1, ERV3-1, ARRDC4, LY6G6C, LINC00518, NDUFA2, SEMA4G, KCNC1, TRPM8, LINC02961, PRMT6, OR2A2, LOC642980, SLC7A8, CBLB, NRROS, SLC16A14, DMTN, DNAJC28, RAPGEFL1, MIR600HG,
MOXD1, ZBED8, KIAA1671, ZNF25, ENPP1, SNORA3B, HK2, SLC26A2, IGHD, KCNJ2, TBC1D24, CYP4Z1, SLC18A1, OR10D3, CRYAB, SNORD13P1, AOPEP, GMPR, ZNF566, KBTBD8, ZNF107, LOC100128816, MYH7B, LARGE2, PCDHB18P,
TMEM216, ZDHHC1, LMLN, ZFP69B, ALOX5AP, SEPTIN3, MIR142, ZNF253, DLEU2, ZC3H4, OR6C76, FLJ32742, SH3TC2, GDPGP1, AKR1B1, PWAR6, GNB3, OR51I2, MFNG, PAQR7, GSTM1, CDC14C, LAD1, PSG3, ZNF488,
SCGB1D1, LOC100130428, G6PC3, KBTBD7, USB1, GAL3ST4, SLC46A3, GSTM4, H2AC14, KIT, ZNF28, LYPLAL1, RBM14, PPP1R1B, ANKRD13C-DT, CCND2, MAP1A, EOGT, KLHL8, ASTE1, RALGAPA1, POLR1HASP, FAIM2, CHI3L2, LY6G5C,
TPI1P2, RUNX3, PCDHB14, FGD5, SLC23A2, ULBP3, SHC4, SNORD62A, PCDHB13, LOC100130269, CD247, FMO4, GPAM, MC1R, MDH1B, LINC00174, LOC100130713, CYP4V2, CROT, LFNG, SYT7, TMPRSS5, MIR96, SLC36A1, NT5DC2,
TRIM14, WFS1, SOX13, SLC35D1, KLK4, SNORD77, MLXIP, SLC26A8, MIRLET7A3, ST6GALNAC2, ATP11A, KDM8, DLL4, GPR63, LOC100131860, MICAL2, MIR331, RAMP2, RASA4, PEX12, NCDN, RBBP6, TNS3, LOC101928673, FRK,
OCLM, HOXC13, LINC00537, ACADSB, PCDH18, DUSP7, SERPINB9, MIR23B, CYP4F3, ACAP3, CD14, B3GAT3, LRRC61, RCOR2, TRAM2, MROH6, C9orf152, NREP, NBEAL2, NXF5, CES1P1, OR2L8, ILDR2, LOC100287934, B3GALT2,
SEMA6A, ATP12A, ANP32A-IT1, ADCK1, ADAMTS15, C20orf203, SERPIND1, ZBTB3, EPHB3, MIR147A, PER2, TNRC6C, PLXNB3, SCAND3, H2BC12, FAM234B, ATP2B2, PLXND1, CEP57L1, ADCY10P1, PAK6, GPR158, GOSR1, TMEM63A, ZNF587B,
LPAL2, H3C12, CLCN2, SNORD6, MYORG, SNORA74A, APLN, H3C1, CLTC-IT1, SLC43A2

Gene list: Chlamydia trachomatis_human_LCC (enteroendcrine) cell line_GSE58151_microbe:266
Study: GSE58151
